Organism: Homo sapiens
Source: Enrichr library LINCS L1000 Chem Pert
Set type: genes differentially expressed after treatment with a drug or compound
Resource: https://clue.io/

Up-regulated or higher (76):
AASS, ABCA4, ACVR1, ADAMTS8, ADD3, ADH5, AKT1, ANKRA2, AOX1, APC2, APEH, APMAP, ARHGAP19, ARHGEF15, ARSL, ASMTL, ATG12, ATP2B1, BEX4, BIRC2, BTD, CAPRIN1, CASP1, CDKN2D, CEP76,
CEP97, CETN1, CMAS, COCH, COIL, COLGALT2, CPD, DCAF11, DMWD, DPYSL4, FLJ42627, GALR2, GATA1, GHR, GJB3, GJB5, GRK6, GRN, GTF2H3, HDC, HERC6, HTR5A, ICA1, IFT122, IL6ST,
ITSN2, JPT2, KAT8, KAZN, KDM4B, LONP2, NEU2, NKAPD1, NPEPL1, NR3C1, NR4A2, PAX4, PIGF, PLCE1, PSMB8, PTK2B, RAP1GAP, REEP4, RPA1, RREB1, STIMATE, TCP11L1, TLCD3A, TNFAIP8, VAV3,
XPNPEP2

Down-regulated or lower (20):
WDR26, GYPA, DOCK9, APRT, FEZ2, DKC1, TRIB1, BLMH, ANKRD36BP2, COG7, CYB5R4, HOXD3, SLITRK2, DNTTIP2, ANO1, CIB2, DNAJB2, FBN1, CRB1, MRPL19

Set: CPC007 PC3 24H-BRD-K87964538-10.0
